Organism: Homo sapiens
Source: Enrichr library LINCS L1000 Chem Pert Consensus Sigs
Set type: genes differentially expressed after treatment with a drug or compound
Resource: https://maayanlab.cloud/sigcom-lincs/#/Download

Up-regulated or higher (247):
ABCA12 ABCC5 ABCD3 ACTA1 ADI1 ADIRF AGL AGPAT5 AIMP1 AKR1C1 AKR1C2 ALOX15B AMIGO2 ANGPT1 ANGPTL2 ANO10 AQP3 ARG2 ARHGEF10 ATAD2 ATP6V0B AXL BAD BANK1 BAZ1A
BTG3 C1QA C1QB C1QTNF3 CA3 CALML5 CAMSAP2 CARHSP1 CCK CCNE1 CD79B CD9 CD99 CDC7 CDK1 CENPX CFD CKS2 CLGN CNIH4 CNPY3 COA3 COMP CRIP1 CTH
CXCL14 CYB5A DCK DCTPP1 DHRS2 DNAJA3 DNAJC12 DOCK4 DPP4 DSE E2F2 EEF1A2 ELOVL6 EMC7 EMP2 ETNK1 EVI2A EXOSC4 FASN FASTKD3 FCHO1 FHL1 FKBP14 FKBP4 FUT1
GALNT14 GAS1 GCH1 GEMIN4 GINS1 GINS2 GJA1 GLIPR1 GNG11 GOLT1B GPD1L GRK5 GSTA4 GSTM3 HBB HILPDA HOPX HOXB2 HOXB6 HOXC6 HSPA4L HSPB3 HSPB8 ID1 IFRD2
IMP4 JMJD6 JPT1 KCNE4 KCNK3 LEPROTL1 LGR4 LMO3 LPCAT1 LRRC15 LY6E MAD2L1 MAP7 MB MCL1 MCM6 MCUB MEOX1 MFAP4 MFAP5 MID1IP1 MMP2 MN1 MOCOS MSR1
MT1M MTCL1 MTRR MXRA7 MYBPC1 NAT1 NDUFS6 NETO2 NIT1 NLRP2 NME1 NNMT NPTX2 NPY1R NR0B1 NUSAP1 NXN ODC1 OIP5 OLFML3 PAX6 PBK PCLAF PCNA PCSK6
PEG10 PEX11A PEX3 PFKFB3 PHTF2 PIP PLCXD1 PLEKHA5 PLIN2 PNO1 POGLUT2 POLE2 POLG2 POLR2I POLR3K PON3 PPP1R3C PPP3CA PRKCI PRMT3 PROCR PSMA6 PTGES PTPN13 PXDN
RAB8A RBPMS RCAN2 RIN2 RRM2 RTN2 RYR1 S100P SAP30 SAR1B SCP2 SCUBE2 SGCB SGCE SHB SIAH2 SIK1 SIRT3 SLC16A1 SLC20A1 SLC2A5 SLC30A1 SLC38A1 SLC43A3 SLC7A5
SLCO4A1 SNX13 SNX7 SORD SPON1 SRM STC2 STIP1 SUPV3L1 SYBU TCF4 TENT4A TFAP2A TFAP2C TFB2M TFPI2 TGFB1 TGIF1 THAP11 TIPARP TMEM100 TMEM126B TMEM165 TMEM267 TMEM70
TMSB15A TMX1 TNFAIP6 TNNT1 TOB1 TRAM1 TSC22D1 TSPAN13 TSR1 TUBG1 TXNDC9 TYMS TYROBP UPK1B VPREB1 VPS72 WASF1 WT1 ZDHHC13 ZNF232 ZNF395 ZWINT

Down-regulated or lower (245):
A2M ACOX2 ACSL3 ACTA2 ADA2 AHCYL2 AKAP7 AKT3 ALDH1A1 ALDH9A1 ANXA6 AOC1 APOC2 ARHGAP26 ARHGAP32 ARHGEF6 ATP1A1 ATP5MC2 ATP8A1 BAMBI BCL2 BCL2A1 BEX3 BMP4 BPHL
BRD2 CAPN3 CCL18 CCN2 CCNG1 CD3E CD93 CDH1 CDH3 CES1 CFI CFP CHI3L1 CHL1 CHST2 CHST7 CNR1 COBL COG7 COL18A1 COL5A2 COL9A2 COL9A3 CORO2B COX15
CPEB1 CRABP1 CRYBG1 CRYL1 CTSH CXADR CYP1B1 CYP27A1 DENND2D DEPP1 DNAJB2 DPP8 DRC9 DSP DYSF EEIG1 EFNB2 EIF2D EIF4B EPHX1 EPHX2 ERAP2 ERBB3 ERCC5 EYA2
FAM171A1 FCGBP FGF9 FGR FMO4 FOXO3 FXR1 GABRP GALC GALNT12 GDPD5 GGA1 GIMAP5 GNAS GOLGA8H GSTK1 HDAC6 HIGD2A HIRA HLA-A HLA-B HLA-DOB HLA-DQA1 HNMT IGBP1
IGFBP2 IL1RN IL2RG IPO13 IQGAP2 IRF6 JAG1 JUN KCNJ2 KCTD12 KDM3A KLF4 KLF6 KLHL24 KLHL3 KRT5 KRT6A KRT6B LAMC2 LAMP3 LCP2 LEF1 LETMD1 LGALS2 LGMN
LGR5 LITAF LTF LY75 MAN1C1 MARCKSL1 MATN2 MGP MIA MINDY1 MMP12 MMP7 MPPED2 MSRA NDRG1 NDRG2 NES NFKBIE NID1 NISCH NOD2 NOP53 NPC2 NRN1 OLFM4
OXA1L P2RY13 PABPC3 PABPC4 PADI2 PAK1 PAN2 PAPSS2 PAQR6 PCYOX1L PDZK1IP1 PEBP1 PERP PGAP3 PI3 PIPOX PIR PLAT PLBD1 PLEKHB1 PLK2 PMEL PODXL POSTN PRAME
PRKCQ PROM1 PRR7 PTCH1 PTGER4 PTPRN2 PTX3 PXN RARRES1 RASSF4 RNASE6 RPL36 RPS4Y1 RRAGD RSRP1 RUBCNL S100A2 S100A7 S100B SAT1 SATB2 SCD5 SELL SERPINA3 SERPINB5
SERPINB6 SFRP4 SH3BGRL SLA SLC25A6 SLC2A10 SLC4A4 SLC67A1 SNCA SNX1 SORBS2 SPINK1 ST6GALNAC2 STAT5A STRA6 TACC1 TACSTD2 TADA3 TARBP1 TBC1D4 TBX2 TCF7 TDRD7 TESC TGM2
TKT TLR4 TMEM176A TMEM176B TNFAIP3 TNFSF10 TP53 TRAF1 TREM1 TRIB2 TRIM29 TRIM44 TSPAN1 TUBA1A TUBB2A UBE3B VWA8 WWOX ZIC1 ZKSCAN1

Gene list: Conivaptan
